Mrtf Activates Tead-Yap Target GSE89182 1
Homo sapiens, Enrichr library RNAseq Automatic GEO Signatures Human

Study: GSE89182
Set type: genes differentially expressed between conditions of a GEO RNA-seq study

Up-regulated or higher (250):
ABCA12 ABCA7 ABCC2 ACOX2 ACSF2 ACSL5 ACY1 ADAM15 ADAM21 ADAM8 ADAMTSL4 ALDH1A3 ALOXE3 ANKRD22 ANKRD35 ANPEP AOX1 AP003419.11 APOL1 ARAP3 ARL14 ASAP2 ASS1 ATP8A2 AVPI1
B3GNT3 B4GALT1 BCL9L BHLHE40 C19orf33 C1QTNF6 C3 CASP4 CCND3 CCNO CD68 CD82 CDC42EP1 CDC42EP2 CDC42EP4 CES1 CES1P1 CES1P2 CFB CHST4 CLCF1 CLDN4 CLDN7 CLMN CLMP
COL13A1 COL4A6 COL9A2 CORO1A CORO7-PAM16 CTNNAL1 CTSE CTSS CXCL8 CYB561D2 CYSRT1 DAW1 DDX60 DGKA DUSP6 DYNLT4 EBPL EFNB1 EHF ELF3 ELFN2 ELK1 ELOVL6 EMP1 EMP3
ENG EPS8L1 ERCC1 ERVMER34-1 ESPN ETV4 FADS2 FAM167A FDPS FHOD1 FOSL1 FPGS FUT3 GDF15 GDPD3 GJB4 GJB5 GLB1L2 GPRC5A GPSM3 GPX1 GPX4 GRAMD1B GRAMD2A GSDMA
GSG1 GSTO1 HCAR3 HES7 HMGA1 HSD11B1 HSH2D HSPG2 HYAL1 IFIT2 IGFL1 IGSF9 IL20RB IL4R IQSEC2 IRF1 ISCA1P1 ISG20 ITGA3 ITGB4 ITPR3 JADE2 KCNB2 KCNN4 KRT18
KRT18P11 KRT18P14 KRT18P36 KRT18P51 KRT18P58 KRT18P64 KRT81 KRT85 KRT86 KRT87P L1CAM LAT2 LCE3D LCN2 LEMD1 LIF LPAR5 LRG1 LTBP2 LTBP3 LY75 LYPD3 MAFF MELTF MGST1
MKNK2 MLKL MLPH MOCOS MROH6 MST1R MT1E MT1F MT2A MYC NBEAL2 NCEH1 NNMT NWD1 OASL P2RY6 PAK6 PCK2 PDZK1IP1 PHF19 PLAT PLAU PLAUR PLEC PLEK2
PLEKHA4 PLEKHA6 PLEKHG5 PLK3 POLM PROCR PROM2 PRR15L PSMB10 PTAFR PTGES RAB19 RAB34 RAC2 RAET1E RAET1G RBCK1 RHBDF2 RHOF ROBO1 RP11-438J1.1 RP11-577H5.5 RP11-745O10.4 RPL12P14 S100A13
S100A14 S100A2 S100A3 S100A6 S100A9 SAA1 SAA2-SAA4 SACK1A SACK1E SAMD14 SAT1 SDC4 SDCBP2 SERPINB1 SERPINB8 SFN SH2D2A SH2D5 SH3BP1 SH3TC2 SHC1 SLC16A13 SLC16A2 SLC16A5 SLC1A3
SLC2A6 SLC37A2 SLC43A3 SLC5A6 SLCO3A1 SMAD3 SMIM3 SQOR SRPX2 STING1 STRA6 SYNPO TLCD1 TMEM132A TMEM154 TMEM256 TNFSF15 TRIB3 TRIM22 TRIML2 UBA7 UPP1 VDR ZFP36L1 ZMYND8

Down-regulated or lower (250):
ST6GALNAC3 PCSK5 CLSTN2 AMPH ARID5B KRT25 MGAM SH3BGRL2 RUNDC1 TTC3 RP11-336N8.4 GPRC6A TNIK ALPL SIPA1L2 ADAMTS1 GSN RIC3 TGFB1I1 AOPEP RPS15AP9 CRIM1 POPDC1 SDC2 NEDD9
SPOP FAT4 PTGER4 DNAAF9 ACTA2 TRIM45 GNAO1 ITGA1 PTPN5 PRAG1 ATP2B1 TAGLN NPPB TTPAL COL4A1 HEG1 EDN1 INTS9 DIRC3 CEP164P1 TMOD1 RNF168 ERRFI1 ACTC1 IMPDH1P10
TLL1 IGFBP7 HEPH STBD1 KDM6A HAS3 LRRC49 GARIN1B STC2 GATM PRR5L ATXN1 EEF1GP5 PDK4 RP11-766F14.2 IDH2 PCDH9 INSL4 FAM124A CSPG4 MYL7 STK39 ANKRD1 TLR2 RP11-740C1.2
HACD1 P3H2 AL513122.2 CCDC190 RUSC2 MAT1A WFDC12 VIL1 TDG EFHC2 DST PLEKHO1 NABP1 PALM2AKAP2 NAV2 MAGI1 TRDN ALDOB PTGS2 ITGB3 RPE65 LYLDT1 BDNF TLR4 IGFBP5
HSPB3 EEF1DP3 NEXN NCKAP1L PRKACB LMOD1 THRB CALD1 IL20 ACTG2 DUSP5 LSM11 AP000304.12 CAPN13 SRGN TNC FRMD7 HSD17B6 CHRM3 TLN2 INMT PRSS23 SEMA5A IL18RAP RANBP17
FAM47E-STBD1 CALB2 GCNT4 TBX22 ADAM19 ARHGAP6 IGF1 SGK1 NUAK1 SRF PDE1B CSN1S1 FGF1 MYO1A MYL9 GLYATL1 FNIP2 ADD2 PFKFB3 RTL3 LPP KCNMB1 SPOCD1 DNAH12 LTBP1
TNMD FAXDC2 GBP2 TTC29 TMEM237 CCN3 FRG2C GKN2 SLC6A2 TGFB2 NREP COL8A1 PDLIM5 FHL1 MAFB VIM CHI3L1 BMP2 MATN3 SIAH2 GIPC3 CSRP1 LDB3 TPM2 PCSK7
PTPRN KLHL30 CDH16 SH3RF2 SYNPO2 PCDHA13 PCDH7 OR52K3P MSRB3 JAG1 GPC3 CAMSAP2 TMEM158 GLIPR1 GLYATL1P1 CCN2 INHBA SORBS1 KLHL23 NRG1 TMEM45A PID1 DISC1 TNNT2 RBPMS
FERMT2 IFFO2 TSPAN8 RUBCNL SCARA3 HSPA2 EXT1 SAMD4A SCHIP1 GPR183 OACYLP PALLD ITGA5 PLN CDH20 TMCC2 PALMD GASK1B HELZ RNF217 MYLK OLAH PDGFB PPARGC1A REEP1
PCDHA12 DIXDC1 C11orf98P1 DPEP2 BAMBI FZD5 IGSF21 RP13-128O4.3 UGT2A2 PRUNE2 CHSY3 ANKRD34B AC011043.1 NR2F2 EGF FRG2B FILIP1L TPM1 MAB21L4 FN1 MEGF11 IL33 PPP1R3B MCAM VTCN1
